K562 AZ 960 100NM 24H
Homo sapiens, Enrichr library Sciplex Drug Perturbation Signatures 2025

Set type: genes differentially expressed after treatment with a drug or compound
Resource: https://jaspar.elixir.no/

Up-regulated or higher (498):
IDH2, SPATS2, SFXN5, QKI, BRWD1, ZNF254, SASH1, DNA2, NPEPPS, ZNF292, MARK3, NAA38, UBE2L3, UBE2D3, ZMYND8, FNBP1, ANO10, SCAF11, PRPF40A, FLNB, FBXO42, VMP1, FHL2, ANAPC16, MAP4,
DTNBP1, MEIS2, IST1, SNX29, TSTD2, KAT6A, HS2ST1, NEK7, NFATC2, ELF2, UBA3, TANK, JMJD1C, PEAK1, SLMAP, KDM4B, GGA2, PRDX5, SEC31A, STT3A, TBL1XR1, ZER1, POLK, ST6GAL1, PPFIA1,
RAB5A, GMDS, RASA2, CAMKMT, RNF19A, KDM6A, TCERG1, DYNC2I1, ITGA5, SMYD3, AHI1, APPBP2, BMPR2, WAC, VPS26C, EHBP1, VPS13D, PPM1F, RPS6KC1, SREBF2, TAF12, TXNRD1, LAMB1, ADARB1, CNOT10,
GMPR, ACACA, ZC3H4, RNF10, MAU2, ADGRB3, NETO2, UBE2H, GPATCH8, PHTF1, SNX13, PEMT, ZBTB46, NCAPG2, MON2, LCORL, LTAP1, IGF2BP1, ATRX, GPATCH2L, UBE3C, RNF145, VWDE, DNM2, KAZN,
HM13, TMEM41B, USP9X, CELF1, KLHL22, SCN9A, TMEM184B, MBOAT2, HSDL2, CDC42BPA, MRPS25, ATM, SSBP2, PPM1E, MYL12A, TGFBR1, GRB2, PFKFB4, ILKAP, SEC24D, IKBKB, ZDHHC14, ABCD3, GNB1L, MED15,
MAPRE3, GULP1, SEMA4B, FBXO17, IP6K1, GTF3C1, AKT2, SRSF4, BNIP3L, PPP1R12B, SMG6, TBC1D5, MARK4, MEIOB, MYCBP2, GLG1, SZRD1, RTN3, MFGE8, TFRC, TRIM37, SDHA, ZFYVE9, TMEM165, BIRC6,
PIBF1, SUSD1, GGNBP2, NBR1, ZMIZ1, ANP32A, UBA2, CLEC16A, PCMT1, MITF, SLCO2B1, FBL, NSD2, SNX14, TAF15, RTN4, SYCP2L, B4GALT5, PRIM2, HERC1, NCK1, UBE2E1, ERBIN, ADGRL1, BMP2K,
PSMA1, CLIC4, WTAP, USP54, SPC25, FAM114A1, SLC31A1, TBCE, MAP3K3, MAP2K4, RPRD1A, DYM, PCID2, MAP3K2, THOC2, SPRED2, SEC24C, FAU, TMEM108, ZMYM4, ZNF367, SPOP, CAMSAP2, ANAPC5, TMOD3,
UBR3, XRCC6, NLK, TNRC6B, PPP2CB, P4HB, SLC22A23, LARP1, TIPRL, TMEM65, NAV1, RERE, ANKIB1, HERC2, ZNF562, SLC25A16, PTK2, CNNM2, KCNMB3, TXNDC12, GBE1, CDC45, CGGBP1, RAPGEF2, ZNF638,
HERC4, DSCAM, MORC3, PARD3B, PTPRA, PSMD14, DSTYK, NIPAL3, ADAMTS14, TBL1X, PUS7, CREB3L2, BSDC1, HIVEP1, VIRMA, STK40, PIGL, BAZ1B, AVL9, NBEAL1, IFNAR2, PRAME, EIF2S2, KDM2A, CLASP1,
PHF21A, POLR1B, ELAPOR2, RNF138, UGGT2, ACVR1, RNF216, R3HDM1, TRPC4AP, SORCS1, DHX29, AGO2, RUNDC1, ACAP2, NR6A1, NFIA, CALU, SF1, AFF1, ADAM10, RAD23B, WDR43, SLC25A32, HYCC1, STK24,
UBE2D2, PCDHB16, LMBR1, SLC35E3, SEC24B, ELL, CCDC57, YWHAG, SLC7A11, GNGT1, RABGAP1, UBE2B, MGME1, FNIP2, WDSUB1, ZFR, SRPK2, MARCHF7, RBM14-RBM4, CLASP2, TOM1L2, TRAPPC12, NAA11, NGLY1, MCF2L2,
SLC6A6, PRP4K, TUBD1, GDE1, PDPK1, DNAJC1, FBXL13, GTF2IRD1, RBM15, TCF7L2, HIRA, STX8, UQCRC1, ZNF143, ARID1A, AAK1, ANXA11, SQSTM1, TTC28, LIMK2, CNOT2, RCL1, TWSG1, CRKL, FBXO9,
UBXN4, STIM1, PRKRIP1, CCAR1, EZH2, GALNT10, AP2A1, PHIP, SORT1, LARP4B, FYCO1, PPP1R12A, IARS1, MAML2, USP3, CORO1C, ZNF124, CYRIB, FNDC3B, ACTR2, CEP170, TEX2, MYO1F, ATP9B, PPP3CA,
RNF149, NCOA6, FRYL, RNF24, ATAD2, STK38, RABL3, LETMD1, RLF, PHF3, PIK3C2A, SELENOF, MYH10, ATP13A3, AOC1, PLOD1, TENT4A, PI4KA, TET3, OSBPL9, STX18, NLRP1, NSD3, TPGS2, SLC30A6,
DMD, DNAJC6, NCOA1, KIAA1958, PARD6B, GATAD2B, AHCYL2, RORA, AP2S1, GNB1, TEX15, ZZZ3, PKP4, TXNDC9, RBM20, CCDC32, ARHGAP24, ZKSCAN1, EVL, MBNL1, BRAF, SULF2, TNFRSF10A, CBL, GALNT2,
MRTFA, CSTPP1, SGMS1, COG5, NUB1, MOB1B, PIK3CA, PPP2R2A, PIP4K2A, FBXO22, WWP1, CD84, ABHD2, ARID4B, CARD11, SSBP3, ARL8B, CTNNA1, FLOT1, TMEM63A, TLK1, COP1, DLG1, LTBP4, UBE2J2,
ARIH1, GNPDA1, USP6NL, HDAC8, RCC1L, DOCK2, NSMCE2, RANBP10, ZSWIM6, WDHD1, PKM, ATXN7L1, PSMD5, AGAP1, LGR4, CLOCK, SLC23A1, SYNGAP1, CREB1, NUP54, LCOR, SEC13, TAOK3, RNGTT, TGFB1,
CUL5, PCSK6, SBF2, IKBIP, USP34, RNF115, DYRK1A, WDTC1, CUX1, CYB5B, GPBP1, MGAT5, BRI3BP, CPSF6, DNAJC11, PIAS1, FLNA, MCM7, PNKD, GALNT5, ZNF609, NPIPB4, MYO19, LRCH3, NACC1,
GMEB1, MEGF9, HIP1, POM121C, NKTR, NDUFA10, SELENOI, LRP6, RABGAP1L, AMBRA1, MMAB, OLA1, NFATC3, SPAST, MAP7D1, CLSTN1, GMPS, DCAKD, GFPT1, SMURF1, LIMK1, SPECC1, DIDO1

Down-regulated or lower (499):
AARS1, ABCF1, ABHD18, ACOT7, ACSL4, ACSS2, ACTN4, ADAT2, ADGRV1, ADIPOR2, AFDN, AFG2A, AGL, AHCTF1, AK1, AKAP11, AKAP9, ANAPC11, ANK3, ANKRD11, ANKRD17, ANP32B, ANTXR2, ANXA7, AOPEP,
AP2B1, AP2M1, AP3B1, AP3D1, APBA2, APLP2, APOO, ARGLU1, ARHGAP11B, ARHGAP21, ARHGEF12, ARID1B, ARL15, ARPC1B, ASH2L, ASPM, ASXL1, ATAD5, ATF7IP2, ATP2A2, ATP5MF, ATP6V0E1, ATXN10, BACH2, BAIAP2L1,
BAZ1A, BAZ2A, BCAP29, BCAT1, BCOR, BICRAL, BLM, BLTP3A, BMS1, BPTF, BRCA1, BRCA2, BSG, BTBD9, BUB1, CAB39, CAPNS1, CASS4, CAVIN1, CBR4, CCDC12, CCDC18, CCDC91, CCNY, CCT3,
CDC14A, CDC25C, CDC27, CDK12, CDK13, CDR2, CEBPZ, CELF2, CENPB, CENPE, CENPF, CENPK, CEP290, CEP350, CEP57L1, CFAP97, CHCHD2, CHCHD3, CHD3, CHD4, CHEK1, CHST11, CLCN7, CLINT1, CLIP1,
CLIP2, CMSS1, CNKSR3, CNOT1, COASY, COLGALT2, COMMD1, COX8A, COXFA4, CPED1, CR1L, CREBBP, CUL2, CXXC5, CYB561, DAXX, DCAF6, DDB1, DDIT4, DDX46, DHX15, DHX34, DHX9, DIAPH1, DIAPH3,
DIP2B, DIS3L2, DLGAP3, DNAAF9, DPM1, ECE1, ECI1, EEA1, EEF1D, EGFL7, EIF2B3, EIF3I, EIF4EBP2, EIF4G2, EIF4H, ELOF1, ELOVL5, ENO1, ENOSF1, ENPP3, EPAS1, EPC2, EPHB6, ERI3, ESYT1,
ESYT2, ETV6, EXT1, EZR, FAF1, FAM13A, FAM193A, FCHSD2, FER, FGF13, FHIT, FKBP5, FNDC3A, FUBP3, FZR1, G3BP1, GABRG3, GALNT15, GAPDH, GART, GATAD2A, GATD1, GDA, GFOD1, GLE1,
GLUL, GNAQ, GOLGA2, GOLGB1, GSE1, GTF2H3, H3C4, HACD3, HADHA, HAUS6, HEATR1, HECTD1, HELZ, HIBADH, HLCS, HMGA1, HMGCS1, HNRNPA2B1, HNRNPR, HNRNPU, HSP90AA1, HSP90AB1, HSP90B1, HSPA5, HSPA8,
HUWE1, IMMP2L, INCENP, INVS, IPO7, IQGAP1, ITGB5, ITPRIP, JUND, JUP, KANSL1, KANSL3, KARS1, KCNQ5, KDM4C, KIAA0319L, KIDINS220, KIF2C, KLHDC10, KLHL23, KMT2A, KNTC1, KPNB1, KTN1, LASP1,
LDHA, LDHB, LDLR, LEPROT, LNPEP, LOC112694756, LONRF2, LRBA, LRCH1, LRIF1, LRP12, LRP8, LRRC61, LSG1, LTN1, LYN, MACF1, MAN1A1, MAP1B, MAPK1, MAPK8IP3, MARCHF3, MCAM, MCFD2, MCM4,
MCM8, MDN1, MECR, MELK, METAP1D, MIER1, MKI67, MLLT10, MOB3B, MPHOSPH9, MRPS18B, MRPS27, MSN, MTCL2, MTDH, MTHFR, MUSK, MVD, MYB, MYL6, MYO18A, MYO18B, MYO1D, MZT2A, MZT2B,
NAA25, NALF1, NASP, NCOA3, NDUFAF2, NFE2L2, NIBAN1, NMU, NOP56, NPM1, NR2C2, NSD1, NUDC, NUP155, NUP210, NUP58, OGT, OIP5, OSBPL8, PA2G4, PABPC1, PAPSS1, PARN, PCM1, PDLIM5,
PDZD8, PEX14, PEX26, PHF14, PHF19, PHKB, PICALM, PIEZO1, PIK3CB, PLCL1, PLEKHA5, PLSCR1, PNN, POLA1, POLA2, POLE, POTEF, PPP1R9B, PRDM2, PREPL, PRKAR2B, PRKCB, PRKCSH, PRMT7, PRPF38B,
PRPF8, PRRC2A, PRRC2C, PSMA4, PSMB1, PSMB7, PSMD2, PSME4, PTBP2, PTBP3, PTER, PTMA, PTP4A2, PTPN7, PTPRB, QPCTL, RAB22A, RAB27A, RAB3GAP2, RACK1, RAD18, RANBP1, RANBP9, RBBP6, RC3H2,
REV3L, RHBDD1, RHOH, RNF217, RPL12, RPL15, RPL18, RPL22, RPL28, RPL29, RPL3, RPL30, RPL36, RPL4, RPL8, RPLP0, RPLP1, RPLP2, RPS11, RPS14, RPS15, RPS16, RPS17, RPS18, RPS21,
RPS27A, RPS5, RPS6, RPS6KA3, RPS8, RPSA, RREB1, RRM1, RRP1B, RSL1D1, RUFY2, SACK1A, SAFB, SAMD4A, SAMSN1, SASS6, SATB2, SCAI, SCD, SCFD2, SCG3, SERBP1, SERP1, SETD2, SF3A3,
SFTPA2, SHLD2, SKIC3, SKP1, SLC16A1, SLC1A5, SLC25A17, SLC25A21, SLC25A33, SLC29A2, SLC2A3, SLC38A1, SLC3A2, SLC6A8, SMARCA4, SMC4, SMCHD1, SMG1, SMIM8, SNAP23, SNX9, SON, SOX6, SPNS1, SPTBN1,
SQLE, SRRM2, STARD4, STAT5A, STAT5B, STRBP, STXBP5, SUGP2, SUPT16H, SUPT3H, SYNCRIP, TAF1, TAF1D, TAF3, TAF4, TAF4B, TAGLN2, TET2, TFB1M, TGOLN2, THEM4, TIMP1, TNPO3, TOP1, TOP2A,
TOP2B, TPI1, TPR, TRAP1, TRIM24, TRIP12, TTI1, TUBA1B, TUBB, TYW1, U2SURP, UBA52, UBA6, UBAC1, UBE2K, UBE4B, UBN2, UBR2, UBR5, UCHL5, URB1, URM1, USP48, USP7, UTP14A,
VARS1, VPS72, WASF2, WRN, WSB1, XPO1, XRCC4, YARS1, YME1L1, YWHAB, YWHAQ, YWHAZ, ZC3H18, ZC3H3, ZC3H7A, ZCCHC14, ZEB2, ZFC3H1, ZFPM2, ZNF121, ZNF276, ZRANB3, ZSCAN5A, ZYG11B
